CPC006 NCIH596 6H-BRD-K28907958-11.1
Homo sapiens, Enrichr library LINCS L1000 Chem Pert

Set type: genes differentially expressed after treatment with a drug or compound
Resource: https://clue.io/

Up-regulated or higher (126):
ADAMTS7 ADH5 AK2 AKR1B1 ALDOA AMDHD2 AP2S1 APOE AQP1 ARHGAP33 ARHGAP35 ARID5B ARL6IP1 ARSD ART1 ASPHD1 ATP11A ATP2B3 ATP2C1 ATXN10 AURKA BCLAF1 BMP15 BRWD1 BTN2A2
C11orf71 CACNG4 CACNG5 CALU CAPN10 CARMIL1 CCDC59 CCL25 CCR9 CD3E CD40 CD44 CDC27 CEACAM1 CETN1 CHD8 CLEC1B COPZ2 CRYZ CTRL CYP2J2 CYP3A7 DDB2 DGCR11 DICER1
DKFZP434A062 DPYSL4 DTNA DTX2 DUSP5 EMC7 EN1 FAIM FDFT1 FOXC2 FZD3 GABRB3 GJB3 GPR107 GPR22 GRWD1 GYS1 HAVCR1 HEMK1 HNF4G HOMER2 HTR5A HYMAI INPP5K ITGB1
ITM2B JPT2 KCNK15 KRT10 L1CAM LAMB4 LAP3 LRPAP1 MAP2K2 MAPK1IP1L MT1G MYOZ2 NABP1 NBR1 NCR3 NOTCH1 NOX4 NQO2 NR1H2 NTRK2 OGFRL1 PCMT1 PGR PHKB PLXNA1
PRCP RAB27A RAB31 RABGAP1L RAC2 REG1CP RGS10 RGS5 RIMS2 RNF167 RPL18 SH3BP5 SLC26A1 SMYD3 SSTR3 SUB1 SYK TCP10L3 TERF2IP TMCO1 TMT1A UBE2C UBQLN2 UTP14A ZNF148
ZNF821

Down-regulated or lower (45):
AP1S1 APOC4 ARFRP1 ARL3 ASB1 ATP5MJ ATP6V0A2 B4GALT7 BABAM2 BCKDK BOP1 BRCA2 C2orf68 CENPM CHKA CIC DAXX DCAF8 DEGS1 DLK2 EHD1 EIF1AX EIF2B3 EIF4G1 ERG
GABRR2 GFI1B GPATCH3 HSPH1 INF2 KANSL1L MELK MVB12B OXCT1 PUM2 RAB27A RIGI STAT5B TFDP1 UBE3C ZNF783 ZNF79 ZNHIT2 ZNHIT3 ZNHIT6
